Organism: Homo sapiens
Source: Enrichr library LINCS L1000 Chem Pert
Set type: genes differentially expressed after treatment with a drug or compound
Resource: https://clue.io/

Up-regulated or higher (54):
ING1 SLC30A10 TAOK2 ATP8A1 BCAP29 IL16 BAHCC1 KCTD14 ITGB5 B9D2 CEP104 BCL6 EPHX2 E2F3 SERPINB3 OAZ2 SRCAP PLPBP CHCHD7 ELOC SRPK3 ATP6V0E1 DLEC1 PLXDC1 SLC29A1
HUS1 FBLN1 IMPDH1 SLC3A2 LGR4 PLXNA1 SQLE PLSCR2 PTMA INF2 CDC14A GABBR2 NEU2 LGI1 DNAJC6 CAST ZNF287 IER3 NRP2 PIN1P1 GUF1 SLC38A7 PLSCR4 SLC22A1 PTGDR
BUB1 SLC38A6 BMP8A TRIM13

Down-regulated or lower (36):
- ADI1 (acireductone dioxygenase 1)
- AKT1 (AKT serine/threonine kinase 1)
- ALPG (alkaline phosphatase, germ cell)
- ALX3 (ALX homeobox 3)
- ASGR1 (asialoglycoprotein receptor 1)
- ATP2A3 (ATPase sarcoplasmic/endoplasmic reticulum Ca2+ transporting 3)
- BCAT1 (branched chain amino acid transaminase 1)
- BTD (biotinidase)
- CACNA1I (calcium voltage-gated channel subunit alpha1 I)
- CALY (calcyon neuron specific vesicular protein)
- CARMIL1 (capping protein regulator and myosin 1 linker 1)
- CDHR1 (cadherin related family member 1)
- CDK7 (cyclin dependent kinase 7)
- CDKN2D (cyclin dependent kinase inhibitor 2D)
- CENPC (centromere protein C)
- CIB2 (calcium and integrin binding family member 2)
- CLN3 (CLN3 lysosomal/endosomal transmembrane protein, battenin)
- CRCT1 (cysteine rich C-terminal 1)
- EFCAB11 (EF-hand calcium binding domain 11)
- EML3 (EMAP like 3)
- EPAS1 (endothelial PAS domain protein 1)
- FOLH1 (folate hydrolase 1)
- GABRA4 (gamma-aminobutyric acid type A receptor subunit alpha4)
- HOXB8 (homeobox B8)
- LRP10 (LDL receptor related protein 10)
- PRKCD (protein kinase C delta)
- PROS1 (protein S)
- RAC2 (Rac family small GTPase 2)
- RFX5 (regulatory factor X5)
- SH3BP5 (SH3 domain binding protein 5)
- TGFBR2 (transforming growth factor beta receptor 2)
- TOR1A (torsin family 1 member A)
- TRAM2 (translocation associated membrane protein 2)
- TSPAN4 (tetraspanin 4)
- ZNF821 (zinc finger protein 821)
- ZNF862 (zinc finger protein 862)

Gene list: CPC017 A549 24H-isoflupredone acetate-10.0
